Organism: Homo sapiens
Source: Enrichr library SysMyo Muscle Gene Sets
Set type: genes differentially expressed in disease samples or models against controls
Resource: http://sys-myo.rhcloud.com/

Up-regulated or higher (174):
CHRNB1, CA3, CRIM1-DT, YY1AP1, SMPDL3A, SMAD3, EIF3G, MYOT, ACYP1, TNNI2, DUSP13B, TUBA4A, CLTCL1, FBP2, CACNA2D1, ZNF423, ADSS1, FAM220A, SF3A3, DHPS, KSR1, PRKCQ, MYBPC2, SMTNL2, PTP4A1,
STK25, DNASE1L1, PCNT, SLC25A38, ATP2A1, KIF1B, MYOZ1, PADI2, RPS6KA3, KLHL34, DEPTOR, SLC29A2, MEF2C, C10orf71, TRIM7, CASQ1, MTOR, RAD23A, RP11-451G4.2, OGFOD1, PPP1R27, FHOD1, CORO6, LRRC20, OSBPL6,
RXRG, TAPT1, MYOZ3, LSMEM1, FHL3, CYSTM1, TRIAP1, SRPK3, MYBPC1, MRLN, MACROD1, CUTC, ADSL, PYGM, RTN4, AC005523.2, EPM2A, PCBD2, IDI1, VGLL2, RP1-193H18.2, CACNG1, ENO3, CAP2, JPT1,
MSS51, TBX15, ALKBH3, EIF4E2, ANKRD23, MYH1, COQ8A, JPH1, BRF2, RFX7, AMPD1, RPL29P7, TNNI1, IMPDH2, SIRT2, MIR1-1HG, RNF123, MYL1, IL17D, TNNC2, FEM1A, SMIM20, ADCY2, SIX1, UTP11,
P2RY2, ZC3HC1, MTCH2, RAD23B, SHISA4, BIN1, RYR1, OSBPL11, GMPR, CRAT, CACNA1S, CNKSR1, RGMA, RTN2, MYF6, RPUSD4, TEAD4, SIVA1, MCU, EIF3J, TRIM72, RWDD2B, NEB, HDAC4, TMEM11,
CAMK2G, MYL11, VPS4A, RAB5IF, KLHL41, PLAAT1, STAC3, SCN4A, ITGB6, CACNB1, ASB5, SGCA, MN1, NXN, KCNJ12, MYH2, PPDPFL, TNNT3, RAPSN, SMTNL1, SLC7A2, TPM2, RHOBTB1, ACHE, SYPL2,
SNAI3, TRDN, KLHL40, MRPL14, NAA50, ASB10, OPTN, IDI2, TMEM38A, CAND2, LRRC47, IMPA2, NEDD4, DDIT4L, GPT2, PLCD4, CYB5R1, TNKS2, SPEN-AS1, AGPAT5, TNNT1, AGL, RP11-164P12.5, ACTN3

Gene set: MGS557 Human mixed sex skeletal muscle v heart GSE7307
Study: GSE7307
